# NUDT9

Organism: Homo sapiens
Source: CM4AI KOLF21J CRISPRi Gene Perturbation Atlas, Harmonizome

Up-regulated genes (243):
ABI3BP, ACBD3, ACOT4, ACOT6, ACOX2, ADAD2, ADTRP, ANKRD62, APCDD1L, APOA2, APOL4, AQP7, ARHGAP20, ARHGDIB, ASAH2, ASB5, ASGR2, ASMT, ATOSA, AVPR1A, B3GNT3, BAG3, BRDT, C11orf91, C12orf56,
C1orf146, C1QTNF8, C3orf80, C6orf163, CAPSL, CCDC154, CCDC172, CCIN, CCNF, CCR9, CD5, CDCP2, CELA3B, CELF3, CEP55, CFAP46, CFAP61, CGB7, CLEC4D, COL15A1, COL18A1, COXFA4L3, CPHXL2, CSTA, CTXN2,
DCT, DIPK1C, DKK2, DNAH2, DNAH8, DPF2, DPPA3, DRD3, ECT2L, EDN1, EFCC1, ESYT2, FAM186B, FAM25A, FAM9B, FBXW4, FGF21, FMO1, FOLR1, FZD6, GALR2, GARIN6, GBX1, GFRA4, GJB1,
GLMN, GNG13, GOLGA8K, GPR139, GPR50, GPR6, GSG1, GUCY2D, GZMM, H2BK1, H3-5, H3C14, HEPHL1, HES5, HK3, HSFX3, HTR1B, HTR3E, IER5L, IFITM10, IGF1, IGFBP7, IL12A, IL5, INCA1,
IQGAP2, IRF2BP2, IRF7, ISL2, ITGB4, ITK, KLHL24, KLHL33, LEP, LGSN, LILRA4, LILRB3, LMX1B, LOC102724877, LRRC43, LRRN4CL, LRTM2, MAJIN, MAMLD1, MAP1LC3C, MARCHF3, MEOX1, MFAP5, MGST2, MLN,
MOK, MRM1, MS4A12, MS4A13, MSRB1, MT2A, MYO7B, MYOC, NANOS3, NEU4, NMUR1, NPAP1, NR5A1, OLFM4, OR13A1, OR52E5, OR52I2, OR5V1, OSBP, OTOR, PARL, PAX2, PDZD9, PERM1, PHF24,
PIGC, PLEK2, PNLIPRP2, POC1A, POTEJ, POU3F4, POU4F1, PPP1R3G, PRAP1, PRDM8, PSD2, PTGS1, PTH, PTP4A1, PTPRQ, PXT1, RAB36, RASL11A, RBM20, RBP3, RBP4, RERGL, RFXAP, RGR, RHOJ,
RNASE2, RSPH10B2, RXRB, S100G, SAG, SAMD14, SCN2B, SCRT2, SDSL, SERPINA12, SERPINB4, SHCBP1L, SLC18A2, SLC22A7, SLC27A1, SLC46A3, SLC52A1, SLC6A18, SLC6A4, SLCO1C1, SMG9, SMIM43, SNRNP35, SOWAHB, SPAG6,
SPINK5, SPMIP8, SPTBN5, SSTR1, SSTR5, SULT1C3, SV2C, TACR2, TAF7L, TAF9B, TDRD9, TEX52, TGM3, TLX3, TM9SF1, TMCO2, TMED7, TMEM150B, TMEM40, TMEM86A, TMIGD1, TMIGD3, TMPRSS15, TMSB4X, TNFRSF17,
TNNI2, TOPAZ1, TPH1, TRIM10, TRPM1, TSHZ1, TTC19, VTCN1, VWA7, WDR82, YIPF7, ZAN, ZAR1, ZDHHC21, ZNF331, ZNF347, ZNF679, ZNF726
